Organism: Homo sapiens
Source: Enrichr library LINCS L1000 Chem Pert Consensus Sigs
Set type: genes differentially expressed after treatment with a drug or compound
Resource: https://maayanlab.cloud/sigcom-lincs/#/Download

Up-regulated or higher (248):
FGFBP1, MAT2A, TTN, HMGCR, TMEM100, NOTCH2, PTPN13, NRGN, ANPEP, CCNB2, BAG3, LAP3, SLC1A3, JCHAIN, MFAP4, NHERF1, HMGCS1, MCM2, MNDA, SERPINB2, LPCAT1, IMPA2, MGP, YWHAH, RAB8A,
ALDH1A3, PLAT, TBL1X, REEP1, TTYH1, SST, TKT, FAM3C, DDIT3, JUN, TPSAB1, SLIT2, CA2, XYLT1, TRIB1, ABCC5, SLC16A5, AKR1C3, ACKR3, CYP51A1, FEZ1, GRK5, DUSP5, LDB2, CXCL14,
KLF4, SLPI, EXT1, KMO, GALNT6, TPBG, VSNL1, KCNJ2, PHLDA1, CXCR4, MSMO1, HERPUD1, CARD10, HSPH1, HSPA5, ACAT2, TNC, AHNAK, KRT19, FLRT3, SPRY2, PRKCB, SLC7A7, SERPINA1, LRP8,
NOP56, ARHGEF4, ADGRL2, HSPA1A, STK26, KCTD12, HOMER3, DHCR24, RIN2, PLAC8, FOXD1, KLF2, C4BPA, PLK2, PUDP, STC2, PITX1, CRABP2, FOXF2, FZD2, DOCK9, SOX9, CYP1B1, PAFAH1B1, GNA15,
KRT7, DBI, NET1, TMEM267, KRT15, CDC20, CDC25B, TPSB2, MN1, NR3C1, LMO2, PLCXD1, BHLHE40, MID1IP1, ASNS, NEFM, SUPV3L1, IDH1, DPYSL2, DACT1, CSTA, BAMBI, PTGIS, SLC24A3, RGS4,
FDFT1, TBC1D9, ADCY9, MAP4K4, HEY1, NOTCH1, SDC1, TAC1, HOXB2, NRP1, HSPA8, S100A8, DDIT4, CEACAM6, IL17RB, BLNK, GRB14, AKR1C2, PGD, TSC22D3, GABRE, SDF2L1, PDIA4, EFNB2, CHAC1,
RAP1GAP, LGR4, ANO1, FCHO1, CD14, RAPGEF5, RGS2, S100A10, FGFR3, ARHGEF2, GABRP, PDZD2, WNT5A, DPYD, S100A14, RHOB, MCM6, STS, MYC, NSF, ARL4C, CHST15, PLPP3, SLC20A1, XBP1,
PLCB1, DLC1, INSIG1, IGSF3, ADGRF5, CRYBG1, POU2AF1, SCD, TRIB3, DHCR7, HBB, AQP3, CD69, DSG3, HSPA6, LYPD3, SERHL2, FXYD3, ENC1, AHR, THBD, NR2F6, DICER1, SC5D, SQLE,
ANK3, LEPR, HSD17B7, NSDHL, POLE2, CHRDL1, ZWINT, NRIP1, PTGER4, DNAJB1, RCAN2, CHMP4A, GALNT3, MEST, IFI30, LBR, AKR1C1, SERPINE2, TPD52L1, CX3CL1, CPA3, HMOX1, KAZN, PAPSS2, PSMD11,
PDGFRA, AKR1B10, TFPI, LPCAT4, VTCN1, AGR2, CELSR1, CRELD2, G6PD, CFD, TACSTD2, RTN1, SLC7A5, IDI1, PSD3, MAFB, ELOVL6, S100P, PROM1, SFTPC, SLC2A3, ID1, AUTS2

Down-regulated or lower (243):
GSN, CASP2, CRYL1, GNA13, ASCL1, ANG, SLC67A1, SLC44A4, CTSS, BNIP3, HMBOX1, PDK1, CD3D, BEX3, STOM, CLDN1, ZMAT3, SINHCAF, CMC2, NEDD9, DDB2, IFI44L, RPL36, PDCD4, GOLT1B,
ZBTB16, LAPTM5, HMG20B, FAM162A, INSM1, KDM5A, CRK, IFI27, IL32, EIF5A, KDM3A, TMOD1, ZBTB18, EIF1AY, ZBTB38, PRKRIP1, PEBP1, COL11A1, IFI6, ARG1, SORBS3, AKAP8L, TSPAN4, AAMDC, DMPK,
MSMB, ZYX, TKTL1, CDIPT, ABCG1, RPL36AL, MFGE8, ZNF91, EIF3E, GMNN, MT1HL1, VKORC1, GMPR, TNFRSF9, RELB, GUK1, OTULINL, TXNIP, SELENOF, EPAS1, NRN1, TESC, RBP1, TGFBR3, CREBL2,
OXTR, GIMAP5, CCNG1, KRT2, RNF144A, MT1E, SCNN1A, ITM2A, TYR, SESN1, S100A7, TMEM59, RNASET2, NSA2, CLTB, RPS4Y1, DRC9, ECI2, CLNS1A, MMP8, APOD, DECR1, FABP5, GTF2B, CSGALNACT1,
EXOC5, GADD45G, MXI1, MLANA, FKBP9, EMX2, PRKCSH, HNMT, IPO13, MAOB, STAT1, PURA, PFN2, RGS10, MAGEA6, IL7R, LSP1, RPS27L, EAPP, LAGE3, TRIT1, SRC, LTF, SLC25A46, HLTF,
ELAVL1, RDX, MYBPC1, AGTR1, BHLHE41, FPR3, SLC26A2, MT1H, AKIRIN1, LMOD1, MT1G, PLOD2, HECA, BNIP3L, FNTA, ENO2, KRT23, TSNAX, FERMT2, SPINK1, BPHL, TNFRSF12A, ITK, KRT10, SH3BGRL,
FUCA1, CTTN, P4HA1, TGFBR2, SLC25A36, TCEAL9, GGH, SUN2, PARVA, PMEL, FYB1, ITGAV, SMARCA1, GASK1B, NOX1, CXCL13, CCL20, IGFBP2, MAFF, CYFIP2, IFITM2, FAM8A1, CHIT1, MT1F, COL18A1,
CTSD, TM9SF3, TBC1D4, QPCT, LPP, RNMT, RELA, PDK4, TLN1, GOLGA8A, FAS, KLHL24, SELENOP, YIPF5, PLEKHA1, CD59, DDX3Y, LGALS3BP, IL2RG, COQ8A, HACD1, ELL2, TMEM45A, SLC16A1, TAF10,
CDH2, SCARB2, APOLD1, ZNF654, CEACAM1, IL6R, RARRES2, KDM5D, CXCL5, SNX7, WT1, PTGDS, SGCB, CKB, IFT25, CYP24A1, MT1X, CXADR, IFITM1, KRT20, GNAI1, MTF2, TYRP1, DSC1, TMEM50A,
PAEP, TLE5, FDXR, SPARC, SPAG4, BTG3, BBX, E2F2, MLF1, IL6ST, MAGEA3, CADM1, CD2, MT1M, LYRM4, ACSL5, MMP12, LBH

Gene set: Sonidegib
